# GSE80780 Beta1-vs-Beta3 Hs Islet

Organism: Homo sapiens
Source: Enrichr library Diabetes Perturbations GEO 2022
Set type: genes differentially expressed in disease samples or models against controls
Resource: https://appyters.maayanlab.cloud/#/Gene_Expression_T2D_Signatures

Up-regulated or higher (183):
KCNQ3, CTRL, SLC2A2, HS6ST2, MYOCD, TRPC3, VEGFD, SPTA1, MT1X, MGARP, PCDHA2, ALX3, PCDHA1, GRB14, MISP, VIL1, GFRA1, FOXO3B, BNC2, DRD1, SLA, TMPRSS11A, NUDT10, ISY1-RAB43, NXPE2,
P2RY14, PRRG1, CHST11, RARRES2, SPARC, RBP4, CYS1, PRH1, ZNF185, CYP1A1, EFNA1, GPR119, FBXO43, PRCD, TXNDC8, PRND, ACP5, SPNS2, ZNF786, ALK, AWAT1, RUMY4, PPFIBP2, ZNF474, TSPAN8,
SH2D4A, FOXA1, ATOH7, CENPW, SFT2D3, ZGLP1, CCR4, FAT4, MSMP, DHRS9, TIMP3, RBM24, PSG5, CLCF1, CNTN3, CNN1, LDHD, GLMN, PKHD1, JAK3, CILP, EPDR1, PPP1R14D, CENPQ, SKAP1,
RIPPLY2, LOX, ARHGEF15, ZNF668, CXCL17, MAGEE2, CCNA2, SMIM3, KCNS3, ADAMTS13, FZD7, SYT3, PCDH20, NXT2, PYCARD, SUGCT, ALDH4A1, ACE2, SNX7, PACSIN3, FZD1, ANGPTL5, BMP2, LRR1, TRNP1,
RIMBP3C, SELENBP1, TMEM178A, ERMN, MT2A, INO80E, CTAGE8, RAD51AP1, NUTM2A, URGCP-MRPS24, THBS4, C2CD4D, PDE9A, SYCP2, CLEC1A, UPP2, DOLPP1, ITIH3, ZFP69, WDR49, AMBP, SLC5A1, SH3RF1, LIN7A, CCR10,
BORCS8-MEF2B, PTH2R, AKR1C3, RAB6C, RFESD, RRS1, STAR, CTAGE15, PRKAR1B, ACSM1, PARP10, CAP2, SLITRK6, MRO, CDRT4, POP1, KLHL1, KCNK9, CAMK2A, C6, PAX9, PIF1, GPR171, NFIX, XG,
TMEM17, OPRD1, MAPK4, GCM1, OLIG1, ST6GALNAC5, FFAR4, GSTT2B, A1CF, ACTN2, EPB42, GRID2, MYOZ3, SCNN1A, PXDN, DLL4, TPBG, NTHL1, SLC27A2, CACNG4, DNMT3B, RASSF10, DUSP19, SYDE2, TP53AIP1,
SIRPA, LCP1, FNDC5, KCNJ10, NME1-NME2, HRH1, DAB2IP, AKAIN1

Down-regulated or lower (185):
ACSM4, ACTL7B, ADGRG5, ADORA2A, AKR1D1, ALDH3B1, ALOX12B, AMOTL1, ANGPTL6, ANO8, APOC2, APOD, AQP12B, AQP7, ARHGAP31, ASTN1, ATP1A3, ATP8A2, BBC3, BEND4, BIN2, BIVM-ERCC5, BMP7, BOC, BTBD19,
CA12, CACNA2D3, CALHM1, CALML4, CAMKV, CARTPT, CCDC33, CCDC68, CD300LG, CDC42EP1, CDCA8, CDHR4, CDR2L, CETP, CLEC4A, CLVS2, CNTN2, COL4A6, CPLX4, CRH, CXCR5, CYBRD1, DAB1, DNPH1, EVI2B,
F8, FAAP24, FANCG, FAP, FCAMR, FGF2, FKBPL, FNDC7, FOXP3, FUT6, GAP43, GC, GCG, GCKR, GGT1, GGT5, GIMAP4, GJB3, GLI3, GMIP, GOLGA6A, GOLGA6L2, GOLGA8O, GPR153, GPSM3,
GRAP, GSTT2, GYPE, HEYL, HGF, HHEX, HSD3B2, HTR3A, ICAM3, IGLON5, IL13, IL13RA2, INHBE, IQGAP3, ISM1, ITGBL1, JPH4, KCNA6, KCND2, KCNF1, KCNIP2, KCNJ9, KIF15, KIR3DL1, KRTAP10-3,
LAMB3, LCT, LGALS3, LIMD2, LMOD1, LPAR5, LRRTM1, LYVE1, MAGEC1, MCCD1, MSN, MUSK, MYEOV, MYOF, NIPAL4, NLRC4, NPIPB6, NUTM2G, NWD2, OPALIN, OR13A1, OR2T1, OR51G1, OR52W1, OXR1,
PCDH10, PDE4B, PDE7B, PDGFD, PDLIM4, PHF24, PIGY, PITPNM3, PLA2G1B, PLA2G4E, PMF1-BGLAP, PPP1R16B, PRG4, PRICKLE1, PRSS16, RAMP2, RASAL3, RBM38, RFPL3, RHBDF1, RIBC2, RPL36A-HNRNPH2, SEMA5B, SERTM1, SLC18A3,
SLC22A13, SLC22A14, SLC28A1, SLC34A2, SLC43A1, SP5, SPP1, SST, STC2, STEAP1, SV2C, TAS2R4, TAS2R46, TBC1D3, TCF15, TIMP4, TKTL1, TLDC2, TMIE, TNFRSF10D, TP53I13, TP53TG3E, TRABD2B, TREML2, TTBK1,
TVP23C-CDRT4, UNC13D, USP20, VSTM5, WFIKKN2, XKRX, ZFP41, ZNF831, ZNF878, ZSCAN20

Study: GSE80780
